Gene list: L-Thyroxine (sodium salt pentahydrate)_NCI-H2030
Species: Homo sapiens
Database: Harmonizome dataset Tahoe Therapeutics Tahoe 100M Perturbation Atlas
Description: L-Thyroxine (sodium salt pentahydrate) perturbation in NCI-H2030 cell line (Tahoe Therapeutics)
Set type: drug perturbation
Association: gene-drug perturbation associations by differential expression of gene following drug perturbation
Measurement: gene expression by RNA-seq

Increased expression (100):
MT2A, ERO1A, ELL2, AKAP12, FAM107B, ITGB1, ITGA2, BCAR3, DOCK4, GPRC5A, FLNB, HSP90AA1, NFAT5, WAC, SMURF2, FMNL2, MCL1, PHLDB2, UGCG, VEZT, OSMR, PTPRJ, LAMC2, COPA, IGFBP3,
ERRFI1, PRRC2C, ACTN1, TRIO, RBM39, SMOC1, TFPI, STAT3, ITGB5, PYGL, P4HB, PITPNC1, PLS3, NPC1, THSD4, ZC3HAV1, ZFAND3, EXT1, NEMF, KLF7, HSP90B1, PLOD2, NPEPPS, FNDC3B, APP,
ITCH, HLA-B, NOP58, ABL2, KMT2C, STC1, AKAP13, FGD6, CSNK1E, GOLGA4, RABGEF1, HIF1A, PUM1, PUM2, RBM25, CSNK1A1, RAB7A, TJP1, CHD1, FNBP1L, DIP2B, TRA2A, CDCP1, PTPRM, STRN3,
UBASH3B, SLC4A7, SAMD4A, ITSN2, TNFAIP8, PARD3, MAP3K20, MAP4K5, DENND5A, USP36, HIBADH, IGF2, VMP1, KDM5B, RAP1B, KLF6, USP53, SLMAP, ZC3H11A, UAP1, CASC3, MACF1, EEF2, CNOT6L, ARID4B

Decreased expression (100):
- TXNRD1 (thioredoxin reductase 1)
- TFPI2 (tissue factor pathway inhibitor 2)
- GAPDH (glyceraldehyde-3-phosphate dehydrogenase)
- RPL19 (ribosomal protein L19)
- PTMA (prothymosin alpha)
- NQO1 (NAD(P)H quinone dehydrogenase 1)
- PDE4D (phosphodiesterase 4D)
- DENND4A (DENN domain containing 4A)
- VIM (vimentin)
- ASPH (aspartate beta-hydroxylase)
- USP34 (ubiquitin specific peptidase 34)
- CYP1B1 (cytochrome P450 family 1 subfamily B member 1)
- NPM1 (nucleophosmin 1)
- PABPC1 (poly(A) binding protein cytoplasmic 1)
- FGB (fibrinogen beta chain)
- CALM2 (calmodulin 2)
- LRPPRC (leucine rich pentatricopeptide repeat containing)
- FTL (ferritin light chain)
- VPS13B (vacuolar protein sorting 13 homolog B)
- RPL4 (ribosomal protein L4)
- TM4SF1 (transmembrane 4 L six family member 1)
- RPL23 (ribosomal protein L23)
- CAMTA1 (calmodulin binding transcription activator 1)
- PM20D1 (peptidase M20 domain containing 1)
- TBC1D5 (TBC1 domain family member 5)
- WWOX (WW domain containing oxidoreductase)
- HNRNPU (heterogeneous nuclear ribonucleoprotein U)
- CANX (calnexin)
- EEF1A1 (eukaryotic translation elongation factor 1 alpha 1)
- RPS25 (ribosomal protein S25)
- HNRNPA2B1 (heterogeneous nuclear ribonucleoprotein A2/B1)
- BICC1 (BicC family RNA binding protein 1)
- RPS8 (ribosomal protein S8)
- RAD21 (RAD21 cohesin complex component)
- SLC38A2 (solute carrier family 38 member 2)
- RPS2 (ribosomal protein S2)
- NEGR1 (neuronal growth regulator 1)
- ADGRG6 (adhesion G protein-coupled receptor G6)
- CSGALNACT1 (chondroitin sulfate N-acetylgalactosaminyltransferase 1)
- RPL8 (ribosomal protein L8)
- NR4A2 (nuclear receptor subfamily 4 group A member 2)
- ASCC3 (activating signal cointegrator 1 complex subunit 3)
- NHSL1 (NHS like 1)
- RPL7 (ribosomal protein L7)
- NFIA (nuclear factor I A)
- SPIDR (scaffold protein involved in DNA repair)
- RPS27A (ribosomal protein S27a)
- RPL35A (ribosomal protein L35a)
- KANSL1L (KAT8 regulatory NSL complex subunit 1 like)
- NAMPT (nicotinamide phosphoribosyltransferase)
- RPS11 (ribosomal protein S11)
- RPS21 (ribosomal protein S21)
- LDHB (lactate dehydrogenase B)
- CXCL8 (C-X-C motif chemokine ligand 8)
- NSMCE2 (NSE2 SUMO ligase component of SMC5/6 complex)
- PRKDC (protein kinase, DNA-activated, catalytic subunit)
- EIF3H (eukaryotic translation initiation factor 3 subunit H)
- EPB41L2 (erythrocyte membrane protein band 4.1 like 2)
- CDK6 (cyclin dependent kinase 6)
- RAB10 (RAB10, member RAS oncogene family)
- RPS23 (ribosomal protein S23)
- RPS12 (ribosomal protein S12)
- SF3B2 (splicing factor 3b subunit 2)
- RPS5 (ribosomal protein S5)
- ARHGEF12 (Rho guanine nucleotide exchange factor 12)
- NRDC (nardilysin convertase)
- HSPD1 (heat shock protein family D (Hsp60) member 1)
- CCT5 (chaperonin containing TCP1 subunit 5)
- BPTF (bromodomain PHD finger transcription factor)
- YBX1 (Y-box binding protein 1)
- CYRIB (CYFIP related Rac1 interactor B)
- ANKRD28 (ankyrin repeat domain 28)
- MYOF (myoferlin)
- RTN4 (reticulon 4)
- RBFOX2 (RNA binding fox-1 homolog 2)
- LANCL1 (LanC like glutathione S-transferase 1)
- CPNE1 (copine 1)
- SLC7A11 (solute carrier family 7 member 11)
- SSB (small RNA binding exonuclease protection factor La)
- CBX5 (chromobox 5)
- RAD51B (RAD51 paralog B)
- LPP (LIM domain containing preferred translocation partner in lipoma)
- MEMO1 (mediator of cell motility 1)
- R3HDM1 (R3H domain containing 1)
- FAM168A (family with sequence similarity 168 member A)
- ATP5F1B (ATP synthase F1 subunit beta)
- RRM2 (ribonucleotide reductase regulatory subunit M2)
- CCNG2 (cyclin G2)
- UTRN (utrophin)
- INTS6 (integrator complex subunit 6)
- MKLN1 (muskelin 1)
- GRAMD1B (GRAM domain containing 1B)
- RPL9 (ribosomal protein L9)
- MIS18BP1 (MIS18 binding protein 1)
- RPS3 (ribosomal protein S3)
- CCDC88A (coiled-coil and HOOK domain protein 88A)
- DST (dystonin)
- COX4I1 (cytochrome c oxidase subunit 4I1)
- ITFG1 (integrin alpha FG-GAP repeat containing 1)
- CCL5 (C-C motif chemokine ligand 5)
